CPC002 VCAP 6H-pheniramine maleate-10.0
Homo sapiens, Enrichr library LINCS L1000 Chem Pert

Set type: genes differentially expressed after treatment with a drug or compound
Resource: https://clue.io/

Up-regulated or higher (27):
- NCR3 (natural cytotoxicity triggering receptor 3)
- FAM234B (family with sequence similarity 234 member B)
- ITGA2B (integrin subunit alpha 2b)
- GPR161 (G protein-coupled receptor 161)
- TBC1D1 (TBC1 domain family member 1)
- ACSBG1 (acyl-CoA synthetase bubblegum family member 1)
- DEFB1 (defensin beta 1)
- ACBD3 (acyl-CoA binding domain containing 3)
- AAGAB (alpha and gamma adaptin binding protein)
- IFNA14 (interferon alpha 14)
- KRT19P2 (keratin 19 pseudogene 2)
- ARID5B (AT-rich interaction domain 5B)
- ME2 (malic enzyme 2)
- PSMD9 (proteasome 26S subunit, non-ATPase 9)
- CCDC144A (coiled-coil domain containing 144A)
- ATP2B2 (ATPase plasma membrane Ca2+ transporting 2)
- ARHGAP19 (Rho GTPase activating protein 19)
- ZFAND5 (zinc finger AN1-type containing 5)
- IFNA2 (interferon alpha 2)
- PTPN12 (protein tyrosine phosphatase non-receptor type 12)
- SORBS3 (sorbin and SH3 domain containing 3)
- PLS1 (plastin 1)
- MAP2K2 (mitogen-activated protein kinase kinase 2)
- IMPG1 (interphotoreceptor matrix proteoglycan 1)
- MTCL1 (microtubule crosslinking factor 1)
- ATP11B (ATPase phospholipid transporting 11B (putative))
- AMDHD2 (amidohydrolase domain containing 2)

Down-regulated or lower (40):
AKR1C1, AKT1, ANAPC5, APC, AURKA, BABAM2, BAHD1, CDC14A, CDKN2D, DERA, DIPK2B, DLG3, DPP6, DPYD, DSCR4, FKBP4, GM2A, HTR3A, LHX1, LST1, PLEKHH3, RBM6, SKIC2, SMNDC1, ZNF148,
ZNF783, ZNF787, ZNF79, ZNF839, ZNF93, ZNHIT1, ZNHIT2, ZNHIT3, ZNHIT6, ZPBP, ZRSR2, ZSCAN12, ZSCAN16, ZYX, ZZEF1
